Organism: Homo sapiens
Source: Harmonizome dataset LINCS L1000 CMAP CRISPR Knockout Consensus Signatures
Set type: gene perturbation
Association: gene-gene associations by differential expression of gene A following perturbation of gene B
Measurement: gene expression by L1000 assay

Increased expression (250):
PCNA, CHI3L1, RPS4Y1, ASS1, HSPA1A, CAPN3, THBS2, SCG5, RFTN1, LTF, ENPP1, TCTA, CHAC1, LPAR1, SNAI2, AKR1C2, FST, COL11A1, H2BC5, VEGFA, CRABP1, ALB, CCL20, FOLR1, NR4A2,
SGK1, PLAAT3, SCGB2A1, DOK5, AGT, APOH, RRAGD, NVL, FTH1, TUBB2B, BIN1, RPS27L, H1-2, CKS2, HSPA6, THBS1, AKR1C1, GPR37, CEMIP, ZIC1, GREM1, RTN2, FN1, POLR2D, MIR22HG,
IER5, F3, VNN1, VDAC1, ORM1, ADGRG2, ACAA2, AK1, NEFH, YTHDF1, COMP, QPRT, ECM1, MYO1B, AUTS2, EGR2, PYCARD, DYNLL1, INHBA, TMEM131L, CXCL8, AHSG, ADH5, RNASE1, TGFBI,
WASL, PDGFC, FABP1, ATP8A1, HSPA2, CFB, FGG, PCK1, SLC35D2, KLF9, P4HA1, OXA1L, CXADR, ARG1, ANK3, PSD3, EXT1, DACT1, BBOX1, IL1R1, BIRC2, ISG15, PTTG1IP, CITED2, VPREB1,
EREG, ASPA, TUBB2A, ARSL, CDKN1A, TSPAN8, MAP4K4, MOSPD1, EVI2A, RARRES2, HSPH1, KLHL41, ACTA1, ENC1, SLC35D1, AKIRIN1, GLRX, DUSP3, DKK1, AHR, COCH, FGA, HLA-DQA1, ACVR1, MOG,
SLC67A1, EPHX1, NEK3, SELENBP1, MAP1LC3B, MAP7, RHOB, DNAJC15, HNMT, IL1B, CERS2, N4BP1, STEAP3, MGAM, INTS6, SERPINH1, CLCN4, TFPI2, ADM, NPM3, TDO2, CKM, GATA6, SC5D, KCNJ2,
OSBPL1A, CYP4B1, APOB, DDX3Y, RHOBTB1, C1GALT1, THY1, TGIF1, MOBP, GPR137B, TXNDC9, BHMT2, ATP5MJ, MVP, PBLD, PLK2, PDP1, HOXD1, PHLDA2, MAF, PTP4A1, STX3, RAB32, EPB41L4B, SLC25A13,
BIK, IPO13, PLIN2, IL6R, HMOX1, SERPINA3, ALOX5AP, GAS1, SPIN1, KLHL24, SAMD4A, SLC16A2, LRRC15, GSK3B, COXFA4, KLF6, JMJD6, YAP1, EIF1AY, NUSAP1, AMBP, RAI14, RORA, SOCS6, TUFT1,
LDB3, PSMA7, RABGAP1L, TAX1BP3, MBNL2, CD52, PANX1, IL17RB, SCGB1D2, SORT1, RND3, LYST, MID1IP1, C4BPB, CDO1, KDM5D, DUSP10, IFRD1, CYP1B1, ATP8B1, MTRR, SLC20A1, GPR88, G3BP1, CDC37L1,
PAPSS2, NRBF2, MFAP3L, MMD, TUBA4A, PRRG1, ITIH2, IL32, TIPARP, SAT1, MME, CPB2, SELENOP, ANKRD11, QDPR, INAVA, NR4A3, DCT, VASH2, SH3BGRL3, LIPC, MRPL57, CEL, PIEZO2, GOLGA8H

Decreased expression (249):
SFRP1, MGP, FABP4, JCHAIN, TSPAN13, VWF, SPARCL1, TGM2, PWP1, AHNAK, PTCH1, COPS7A, RGS5, H1-10, LGALS13, ACKR1, CHRDL1, ASCL1, LMNB1, SRC, PITX1, SUB1, LTBP2, DNAJA3, TMEM100,
MSX1, PCGF2, ITGA6, UBE2S, DLD, LTA4H, FAM3C, NTRK2, CRIP2, RAD23B, RHCG, SERPINB4, SERPINB3, GNB2, IRF8, DDHD2, SPRR3, TMT1A, TNFSF10, PLK1, DSG3, SRP72, GANAB, MBOAT7, FZD6,
SERPINB5, AGR2, PURA, SEC14L1, ZNF185, CX3CL1, ELP1, PITPNC1, COL15A1, CRNN, KRT6A, TNC, SLC1A4, SIAH2, GZMB, MEX3D, CSRP3, DLST, AOC3, CDH5, TMPRSS11E, LAMA4, ADAM19, SPRR2B, IGFBP5,
CFD, KCNN4, CD93, BEX1, LIG1, TAF15, SRRM2, KRT13, KAT6A, FBL, HEY1, BMP6, EMP2, SYNE2, TMPRSS11D, PRMT1, CCNB1, CDC42, PI3, HNRNPA0, ADAM28, MAGEA3, GIMAP5, GLYR1, MRTFB,
NUCKS1, OAZ2, RETREG3, LMO3, ICMT, MMP12, PLTP, ID1, LCP1, RUNX3, SERPINB9, NHERF1, KIF20A, BST2, MYBL2, GSTA4, ANO1, MTA1, EIF5A, PRF1, ACTR6, NRN1, PBX1, SPARC, TCF4,
SPINT2, COL4A2, KRT6B, TFF1, LHFPL6, GRB7, TFAP2C, PLD3, HNRNPM, TSC2, PSMD3, PPL, TFF3, SPRR1A, ADCY3, SMTN, UBR7, MYH11, CBX7, ZW10, TPD52, HLTF, TNFAIP2, LMOD1, CAPNS1,
ITIH5, LY6D, UPK1B, CHST2, C7, SET, NME4, PRAME, PRPF19, CCNB2, HACD3, PKIG, UBE2N, UBE2M, ARHGEF3, TIMELESS, UBXN7, RAB25, SYNM, KRT14, FGFBP1, TNFRSF17, IGF1, POU2AF1, CLDN5,
PRKCB, CCDC47, TLE2, NUP37, TSPAN7, PSMD10, GYPC, MREG, AP2M1, FGFR1, TACC1, KRT5, FXYD6, KCNK3, WNT4, CBX6, SPRR1B, CS, SOX17, RASA4, DGKZ, TM9SF3, TBL1XR1, SKIC8, SPATS2,
PCSK1N, FASN, CCR2, SLC2A4RG, TNS2, MICALL1, SELL, NME3, IMPA2, PBK, A2M, EIF4G1, NFIB, CLEC2B, CDC25B, NMU, EIF4B, MED22, LRBA, PEBP1, TFPI, ALDH1A2, PTP4A3, EFNB3, CEP55,
SLC7A1, DIO2, ADA, ELAPOR1, BIRC5, FSD1, CENPE, SETD5, PCBP2, PI4KA, LIMA1, MPHOSPH9, NCOR2, CNN1, EPHB3, CHPT1, RFC5, GPM6A, XYLT1, USP7, DLL3, APH1A, CTSZ, BCHE

Set: HK2
hexokinase 2. Hexokinases phosphorylate glucose to produce glucose-6-phosphate, the first step in most glucose metabolism pathways. This gene encodes hexokinase 2, the predominant form found in skeletal muscle. It localizes to the outer membrane of mitochondria. Expression of this gene is insulin-responsive, and studies in rat suggest that it is involved in the increased rate of glycolysis seen in rapidly growing cancer cells. [provided by RefSeq, Apr 2009] (NCBI Entrez Gene Database, 3099)
Link: https://ncbi.nlm.nih.gov/gene/3099
